Gene list: LJP009 PC3 24H-GSK-1059615-0.12
Species: Homo sapiens
Database: Enrichr library LINCS L1000 Chem Pert
Set type: genes differentially expressed after treatment with a drug or compound
Resource: https://clue.io/

Up-regulated or higher (47):
NET1, PDCD4, PIK3IP1, PRSS23, C5, CEACAM5, FOXO1, RHOB, PVALB, SERPINE1, PDK4, PCOLCE, TXNIP, PSIP1, GNG11, XIST, DUSP6, ID2, ITGB5, ADH1B, HSPA2, LTBP2, GRN, DEFB1, LUM,
TFF1, TSPAN8, FEZ2, RARRES1, FZD7, PRKAR2B, DIPK1A, KRT19, THBS1, TCN1, ERBB2, MBNL2, IRS2, FGF9, SELENOP, SLC2A10, PTGS1, ADD3, DYNLT3, BASP1, MXRA5, CCN2

Down-regulated or lower (30):
ADGRL2, ALDOA, BNIP3, CBR3, CD200, CREB1, EGLN3, ENC1, ENO1, GALNT3, GPM6B, HAPLN1, HTRA1, IL13RA2, JMJD6, KDM5D, KPNA2, LTF, MMP7, MPZL2, PARP2, PDE8B, PGK1, PRKCB, PSMB8,
RAD23B, SFTPA2, SFTPB, TFRC, TRAF3IP2
